Gene set: pyrimethamine-4779
Species: Homo sapiens
Database: Harmonizome dataset CMAP Signatures of Differentially Expressed Genes for Small Molecules
Set type: small molecule perturbation
Association: gene-small molecule associations by differential expression of gene following small molecule perturbation
Measurement: gene expression by microarray

Increased expression (99):
- ARHGEF17 (Rho guanine nucleotide exchange factor 17)
- SNN (stannin)
- COL9A3 (collagen type IX alpha 3 chain)
- IFIT1 (interferon induced protein with tetratricopeptide repeats 1)
- SLCO4C1 (solute carrier organic anion transporter family member 4C1)
- SQLE (squalene epoxidase)
- ERAP1 (endoplasmic reticulum aminopeptidase 1)
- CEBPD (CCAAT enhancer binding protein delta)
- APLP2 (amyloid beta precursor like protein 2)
- CHST5 (carbohydrate sulfotransferase 5)
- LOC157562
- BTRC (beta-transducin repeat containing E3 ubiquitin protein ligase)
- MSH6 (mutS homolog 6)
- MED25 (mediator complex subunit 25)
- RAD51B (RAD51 paralog B)
- OLFML2A (olfactomedin like 2A)
- POU4F1 (POU class 4 homeobox 1)
- SRSF1 (serine and arginine rich splicing factor 1)
- F2RL1 (F2R like trypsin receptor 1)
- RCBTB2 (RCC1 and BTB domain containing protein 2)
- SCYL2 (SCY1 like pseudokinase 2)
- TFAP2C (transcription factor AP-2 gamma)
- ZC3H7B (zinc finger CCCH-type containing 7B)
- FRMD4B (FERM domain containing 4B)
- BRF2 (BRF2 general transcription factor IIIB subunit)
- HABP4 (hyaluronan binding protein 4)
- SLC24A1 (solute carrier family 24 member 1)
- SOS2 (SOS Ras/Rho guanine nucleotide exchange factor 2)
- GLIPR1 (GLI pathogenesis related 1)
- SLC7A11 (solute carrier family 7 member 11)
- ETAA1 (ETAA1 activator of ATR kinase)
- NAB2 (NGFI-A binding protein 2)
- ARL4C (ARF like GTPase 4C)
- PRB1 (proline rich protein BstNI subfamily 1)
- DENND4A (DENN domain containing 4A)
- SMAD5 (SMAD family member 5)
- SUGP1 (SURP and G-patch domain containing 1)
- EED (embryonic ectoderm development)
- RUNX1 (RUNX family transcription factor 1)
- VLDLR (very low density lipoprotein receptor)
- OSMR (oncostatin M receptor)
- RND2 (Rho family GTPase 2)
- SYNGR1 (synaptogyrin 1)
- B3GNT2 (UDP-GlcNAc:betaGal beta-1,3-N-acetylglucosaminyltransferase 2)
- CHML (CHM like Rab escort protein)
- POPDC3 (popeye domain cAMP effector 3)
- SYNE3 (spectrin repeat containing nuclear envelope family member 3)
- DDX60 (DExD/H-box helicase 60)
- GABRA2 (gamma-aminobutyric acid type A receptor subunit alpha2)
- SDHD (succinate dehydrogenase complex subunit D)
- STX2 (syntaxin 2)
- STARD3 (StAR related lipid transfer domain containing 3)
- GNPTAB (N-acetylglucosamine-1-phosphate transferase subunits alpha and beta)
- MBD2 (methyl-CpG binding domain protein 2)
- LIG4 (DNA ligase 4)
- MAN1A2 (mannosidase alpha class 1A member 2)
- ADPRM (ADP-ribose/CDP-alcohol diphosphatase, manganese dependent)
- ADAM10 (ADAM metallopeptidase domain 10)
- IFIT5 (interferon induced protein with tetratricopeptide repeats 5)
- TOR1AIP1 (torsin 1A interacting protein 1)
- ING4 (inhibitor of growth family member 4)
- DCAF4 (DDB1 and CUL4 associated factor 4)
- DNAJC12 (DnaJ heat shock protein family (Hsp40) member C12)
- CTNS (cystinosin, lysosomal cystine transporter)
- SHFL (shiftless antiviral inhibitor of ribosomal frameshifting)
- COCH (cochlin)
- PRKCH (protein kinase C eta)
- HLA-DOA (major histocompatibility complex, class II, DO alpha)
- PICALM (phosphatidylinositol binding clathrin assembly protein)
- DNMT3A (DNA methyltransferase 3 alpha)
- ZNF675 (zinc finger protein 675)
- CDC14A (cell division cycle 14A)
- CLDND1 (claudin domain containing 1)
- KCNN2 (potassium calcium-activated channel subfamily N member 2)
- GALNT12 (polypeptide N-acetylgalactosaminyltransferase 12)
- ITGA10 (integrin subunit alpha 10)
- FBLN1 (fibulin 1)
- DUSP13B (dual specificity phosphatase 13B)
- FAS (Fas cell surface death receptor)
- NOL12 (nucleolar protein 12)
- RAB5A (RAB5A, member RAS oncogene family)
- EGR3 (early growth response 3)
- PEX11A (peroxisomal biogenesis factor 11 alpha)
- DRC9 (dynein regulatory complex subunit 9)
- PI4K2A (phosphatidylinositol 4-kinase type 2 alpha)
- CDK12 (cyclin dependent kinase 12)
- CHAC1 (ChaC glutathione specific gamma-glutamylcyclotransferase 1)
- SEC23A (SEC23 homolog A, COPII component)
- CXCL8 (C-X-C motif chemokine ligand 8)
- EFNA3 (ephrin A3)
- IFI6 (interferon alpha inducible protein 6)
- MCL1 (MCL1 apoptosis regulator, BCL2 family member)
- ACTR5 (actin related protein 5)
- SPOCK3 (SPARC (osteonectin), cwcv and kazal like domains proteoglycan 3)
- TRIM2 (tripartite motif containing 2)
- MCOLN3 (mucolipin TRP cation channel 3)
- STS (steroid sulfatase)
- OAS1 (2'-5'-oligoadenylate synthetase 1)
- EXOC5 (exocyst complex component 5)

Decreased expression (100):
RAB11FIP5, H1-3, STEAP4, TPCN1, PRR14L, SPINK5, CLEC16A, YJU2, H1-4, SLC25A22, RHBDD3, B9D2, TMEM39B, KHDRBS3, ZNF747, PLEKHM2, RAD54L2, TUT1, TPST1, NSD1, CUL9, PCDHB3, ZNF767P, SNAPC2, SAYSD1,
BICRA, GADD45G, MMP9, MXD3, DDX54, GINS4, DNAJC17, USP27X, ACTR8, NEUROD4, HJURP, KRT31, YJU2B, CYP1A1, TMEM121, SUSD6, DYNC2H1, MITF, SMTN, BTBD2, ZNF804A, NLRX1, CTNNBL1, CDC20, XRCC3,
RNF126P1, PADI1, CIC, OR7E156P, KIF13A, CGA, OTUD3, DYSF, CORT, RPL23AP32, CD79B, OPA3, CAMKMT, PIMREG, CNN2, GALE, H1-2, PLA2G3, TUBA3D, ZBTB22, ZNF276, IDI2-AS1, CAPN15, TNRC6B, MED9,
TSGA10, ADRA2C, ID1, VPS39, LY6E, ERI3, FKBPL, DNAL4, H1-0, USP5, RGS2, ADAM15, ZNF652, PSRC1, NFE2L3, MAN2C1, MFSD12, GPATCH3, ARC, SAMD9, KCTD17, CENPE, INTS11, CCDC88C, ARAF
